Organism: Homo sapiens
Source: Enrichr library RNAseq Automatic GEO Signatures Human
Set type: genes differentially expressed between conditions of a GEO RNA-seq study

Up-regulated or higher (250):
A2M, ABCA8, ABCB11, ACSL3, ACVR1C, ADAMTS1, ADAMTS9, ADGRL2, ADGRL3, ANGPT1, ANKS1B, APOD, ARHGAP24, ARHGEF6, ATP1B2, ATRNL1, BBOX1, BDNF, C10orf90, C4A, CA12, CACHD1, CADPS2, CALCRL, CCDC102B,
CCDC148, CCL2, CD47, CD83, CDH6, CDK6, CEMIP, CGNL1, CHPT1, CHST11, CHST2, CHSY3, CLU, CNTNAP3, CNTNAP3B, COL12A1, COL4A5, COL4A6, COL8A1, COLGALT2, CPE, CSRP2, CTSC, DENND2A, DEPTOR,
DGKI, DHCR7, DIO2, DIPK1A, DOCK10, DOCK4, DPF3, DPP4, DSE, DSEL, DUSP4, DUSP6, EDNRB, ELMOD1, ENPP5, EPHA5, ESRRG, ETV1, ETV5, EXTL3, F8, FABP7, FAM13A, FAM171B, FGFR1,
FMN1, FN1, FREM2, FRMD6, FYN, FZD7, GABBR2, GAREM1, GAS7, GATM, GJA1, GLRA2, GRIA3, GRIA4, GRIK2, GRIN2B, GUCY1A2, HAP1, HAS2, HDC, HEY1, HMGCS1, HS6ST2, IGF2BP3, IL17RD,
IL1RAP, INHBA, IQGAP2, ITGAV, ITPR1, ITPR2, ITPRID2, JAM2, KAT2B, KCND3, KCNE4, KCNJ10, KCNN4, KCTD12, KIF5C, LAMA2, LAMB1, LDLRAD3, LGALSL, LGI1, LGR4, LIFR, LIPG, LIPH, LMO4,
LONRF2, LPAR1, LPCAT2, LPL, LRATD2, LRIG1, LRP2, LRRC4C, LTBP1, MAPK10, MBOAT2, MED12L, MERTK, MGP, MLC1, MMP16, MMP2, MOXD1, MRAP2, MREG, MT1X, MTTP, MYBPC1, NBEA, NDNF,
NEBL, NEDD4L, NEDD9, NFIA, NLRP1, NOVA1, NPAS2, NPNT, NRCAM, NT5E, NTRK2, NUAK1, OPHN1, P2RY1, PAG1, PAK3, PAPSS2, PARM1, PCDH9, PDE4D, PDZD2, PHLDA1, PHLDB2, PIEZO2, PIK3R3,
PLCH1, PLEKHH2, PLPP3, POSTN, PRDM1, PRKCA, PTPN13, PTPRE, PTPRZ1, PXDN, RANBP3L, RASSF2, RGS20, RND2, RP11-460N11.2, RTN1, RUBCNL, S100B, SALL1, SASH1, SCD5, SCG2, SCN1A, SCRG1, SDC2,
SEMA5A, SEMA6A, SEMA6D, SERPINA3, SHC3, SHC4, SHROOM2, SIPA1L2, SLC12A2, SLC15A2, SLC1A2, SLC1A3, SLC39A8, SNTB1, SNX1, SOX6, SPARCL1, SPP1, SPRY1, SPRY2, SPRY4, SRD5A1, ST3GAL5, ST6GALNAC5, STC1,
STK32A, STOM, TCF12, TENM1, TFAP2A, TGFBR2, TGFBR3, THSD7A, TIPE3, TLE1, TMT1A, TMT1B, TNFRSF21, TRIB2, TRPM3, TTYH1, UBASH3B, UNC5D, UNC80, USP54, VAV3, VXN, ZEB1, ZHX3, ZNF385D

Down-regulated or lower (250):
ABI3BP, ADAM19, ADARB1, AHNAK, AJUBA, AKAP6, ALDH1A3, ANLN, ANXA3, ARID5B, ARRDC4, ASPM, ATAD2, ATP11C, AURKA, AURKB, BAALC, BIRC5, BLM, BMAL2, BNC2, BRCA1, BRIP1, BUB1, BUB1B,
C5orf46, CCDC80, CCNA2, CCNB1, CCNB2, CCND1, CCNE2, CDC6, CDCA2, CDCA7L, CDH13, CDK2, CENPF, CENPH, CENPI, CENPU, CEP55, CHAF1A, CHD3, CHST1, CIT, CLCF1, CLSTN2, CNR1, COL11A1,
COL5A1, CPA4, CTSH, CXCL14, DAB2, DACT1, DEPDC1, DIAPH3, DLGAP5, DRD2, DSG2, DTL, DTX3L, ECT2, EFEMP1, EHF, ELL2, EME1, EML1, ENAH, EPSTI1, ESCO2, ETS1, EZH2, FAM111B,
FAM20C, FANCI, FBXO5, FOSL1, FOXM1, FRZB, FXYD5, GBP2, GBP5, GGH, GLDN, GPAT3, GPR158, GRIN2A, GSE1, H1-5, H2AC12, H2AC16, H2AC8, H2BC10, H2BC9, H3C11, H4C3, H4C4, HEBP2,
HEG1, HELLS, HES1, HJURP, HMGB2, HMMR, HRCT1, ID1, ID2, IFFO2, IQGAP3, IRS1, ITGA11, ITGA4, ITGA9, ITPR3, JARID2, KIF11, KIF14, KIF15, KIF20A, KIF23, KIF2C, KIF4A, KLF10,
KLF5, KLF7, KLF9, KNL1, KNTC1, KRT15, LAYN, LIMCH1, LMCD1, LMNB1, LOXL2, LOXL4, MCM10, MCM3, MCM4, MEF2C, MELK, MET, MICAL2, MKI67, MTCL1, MYH9, MYLK, NCAPG, NCAPG2,
NCAPH, NEFL, NF2, NFE2L3, NIBAN1, NMNAT3, NMT2, NMU, NPY1R, NRG1, NRP2, NTN4, NTNG1, NTRK3, NUDT4, NUDT4B, NUDT4P2, NUF2, NUSAP1, OTOGL, PARP14, PARP9, PCDH20, PCNA, PDE1C,
PDE5A, PDGFRA, PDIA5, PIM1, PKP2, PLEKHS1, PLK2, PLK4, PLXNA2, POLQ, PPP1R12A, PRC1, PREX1, PRKAG2, PRR11, PRSS12, PRSS23, PTGFRN, PTTG1, PVR, RAB32, RACGAP1, RAD51AP1, RAI14, RARB,
RASAL2, RCAN2, ROS1, RRM2, RTL3, RUMY2, SACK1D, SAE1, SCUBE3, SH3RF2, SHCBP1, SIRPA, SKA3, SMAD3, SMAD6, SOCS5, SPAG17, SPAG5, SPC24, ST6GALNAC2, STAC, STX3, SULF1, SYNJ2, SYNPO,
TAB2, TBC1D1, TCF19, TGFA, TGFBI, THBS2, TK1, TLE3, TNNT1, TNS3, TOP2A, TPM1, TPM4, TPX2, TSPAN15, TTK, TUBB, TUBB6, UBE2C, VLDLR, WDHD1, WDR76, WWC2, XKR4, ZWINT

Set: Cytosolic Folate Cycling U251 GSE117543 1
Study: GSE117543
